Cyclosporin A_COLO 205
Homo sapiens, Harmonizome dataset Tahoe Therapeutics Tahoe 100M Perturbation Atlas

Cyclosporin A perturbation in COLO 205 cell line (Tahoe Therapeutics)

Set type: drug perturbation
Association: gene-drug perturbation associations by differential expression of gene following drug perturbation
Measurement: gene expression by RNA-seq

Increased expression (100):
- HSP90B1 (heat shock protein 90 beta family member 1)
- MBNL2 (muscleblind like splicing regulator 2)
- DSCAM (DS cell adhesion molecule)
- NDRG1 (N-myc downstream regulated 1)
- SPTBN1 (spectrin beta, non-erythrocytic 1)
- PDIA3 (protein disulfide isomerase family A member 3)
- P4HB (prolyl 4-hydroxylase subunit beta)
- SREBF2 (sterol regulatory element binding transcription factor 2)
- P4HA1 (prolyl 4-hydroxylase subunit alpha 1)
- ELF3 (E74 like ETS transcription factor 3)
- TXNIP (thioredoxin interacting protein)
- GFPT1 (glutamine--fructose-6-phosphate transaminase 1)
- MGAT5 (alpha-1,6-mannosylglycoprotein 6-beta-N-acetylglucosaminyltransferase)
- CANX (calnexin)
- RNF149 (ring finger protein 149)
- DNAJC3 (DnaJ heat shock protein family (Hsp40) member C3)
- PTBP3 (polypyrimidine tract binding protein 3)
- UBR2 (ubiquitin protein ligase E3 component n-recognin 2)
- VEGFA (vascular endothelial growth factor A)
- B4GALT5 (beta-1,4-galactosyltransferase 5)
- MACC1 (MET transcriptional regulator MACC1)
- PABPC1 (poly(A) binding protein cytoplasmic 1)
- MYH9 (myosin heavy chain 9)
- RUNX1 (RUNX family transcription factor 1)
- BHLHE40 (basic helix-loop-helix family member e40)
- COPA (coat protein complex I subunit alpha)
- BTBD9 (BTB domain containing 9)
- CALR (calreticulin)
- PTEN (phosphatase and tensin homolog)
- ZMYND8 (zinc finger MYND-type containing 8)
- SCD (stearoyl-CoA desaturase)
- BCLAF1 (BCL2 associated transcription factor 1)
- TOP2A (DNA topoisomerase II alpha)
- H1-0 (H1.0 linker histone)
- ZMYM2 (zinc finger MYM-type containing 2)
- B2M (beta-2-microglobulin)
- DDX17 (DEAD-box helicase 17)
- ATP2C2 (ATPase secretory pathway Ca2+ transporting 2)
- AHI1 (Abelson helper integration site 1)
- MCTP2 (multiple C2 and transmembrane domain containing 2)
- FNDC3A (fibronectin type III domain containing 3A)
- LRCH1 (leucine rich repeats and calponin homology domain containing 1)
- RNF43 (ring finger protein 43)
- KMT2E (lysine methyltransferase 2E (inactive))
- NCOR1 (nuclear receptor corepressor 1)
- MKI67 (marker of proliferation Ki-67)
- TMED2 (transmembrane p24 trafficking protein 2)
- PCK1 (phosphoenolpyruvate carboxykinase 1)
- PCCA (propionyl-CoA carboxylase subunit alpha)
- SEC31A (SEC31 homolog A, COPII component)
- RAB1A (RAB1A, member RAS oncogene family)
- DIAPH3 (diaphanous related formin 3)
- STK24 (serine/threonine kinase 24)
- CREB3L2 (cAMP responsive element binding protein 3 like 2)
- OGA (O-GlcNAcase)
- TMPRSS4 (transmembrane serine protease 4)
- CLTC (clathrin heavy chain)
- FNIP1 (folliculin interacting protein 1)
- AFF1 (ALF transcription elongation factor 1)
- UBR5 (ubiquitin protein ligase E3 component n-recognin 5)
- DENND4C (DENN domain containing 4C)
- IL20RA (interleukin 20 receptor subunit alpha)
- HELZ (helicase with zinc finger)
- GOLGA4 (golgin A4)
- ARHGEF10L (Rho guanine nucleotide exchange factor 10 like)
- MEIS2 (Meis homeobox 2)
- YEATS2 (YEATS domain containing 2)
- SEC61A1 (SEC61 translocon subunit alpha 1)
- PHC3 (polyhomeotic homolog 3)
- RALGAPA2 (Ral GTPase activating protein catalytic subunit alpha 2)
- FHIP1A (FHF complex subunit HOOK interacting protein 1A)
- SBF2 (SET binding factor 2)
- ZKSCAN1 (zinc finger with KRAB and SCAN domains 1)
- RBPJ (recombination signal binding protein for immunoglobulin kappa J region)
- FDPS (farnesyl diphosphate synthase)
- NEBL (nebulette)
- RAB6A (RAB6A, member RAS oncogene family)
- DHRS3 (dehydrogenase/reductase 3)
- LOC112694756 (uncharaterized LOC112694756)
- PTPRF (protein tyrosine phosphatase receptor type F)
- ERRFI1 (ERBB receptor feedback inhibitor 1)
- TMEM51 (transmembrane protein 51)
- PPP1CB (protein phosphatase 1 catalytic subunit beta)
- HIF1A (hypoxia inducible factor 1 subunit alpha)
- EPB41 (erythrocyte membrane protein band 4.1)
- NAMPT (nicotinamide phosphoribosyltransferase)
- GBE1 (1,4-alpha-glucan branching enzyme 1)
- PACSIN2 (protein kinase C and casein kinase substrate in neurons 2)
- TMEM39A (transmembrane protein 39A)
- COPG1 (coat protein complex I subunit gamma 1)
- ESRP1 (epithelial splicing regulatory protein 1)
- ANKRD11 (ankyrin repeat domain 11)
- PDK3 (pyruvate dehydrogenase kinase 3)
- HUWE1 (HECT, UBA and WWE domain containing E3 ubiquitin protein ligase 1)
- RHOBTB3 (Rho related BTB domain containing 3)
- SUCO (SUN domain containing ossification factor)
- AOPEP (aminopeptidase O (putative))
- TTC3 (tetratricopeptide repeat domain 3)
- ARGLU1 (arginine and glutamate rich 1)
- PIK3C2A (phosphatidylinositol-4-phosphate 3-kinase catalytic subunit type 2 alpha)

Decreased expression (100):
- EPSTI1 (epithelial stromal interaction 1)
- INTS6 (integrator complex subunit 6)
- RNF213 (ring finger protein 213)
- SP100 (SP100 nuclear body protein)
- GMDS (GDP-mannose 4,6-dehydratase)
- RIGI (RNA sensor RIG-I)
- STS (steroid sulfatase)
- STAT1 (signal transducer and activator of transcription 1)
- CYP3A5 (cytochrome P450 family 3 subfamily A member 5)
- PARP14 (poly(ADP-ribose) polymerase family member 14)
- ANXA2 (annexin A2)
- HCN1 (hyperpolarization activated cyclic nucleotide gated potassium channel 1)
- VCL (vinculin)
- MX1 (MX dynamin like GTPase 1)
- PLSCR2 (phospholipid scramblase 2)
- IFIT3 (interferon induced protein with tetratricopeptide repeats 3)
- LYZ (lysozyme)
- XAF1 (XIAP associated factor 1)
- RSAD2 (radical S-adenosyl methionine domain containing 2)
- TSHZ2 (teashirt zinc finger homeobox 2)
- MX2 (MX dynamin like GTPase 2)
- NPSR1 (neuropeptide S receptor 1)
- SYNE2 (spectrin repeat containing nuclear envelope protein 2)
- ZSWIM6 (zinc finger SWIM-type containing 6)
- LCN2 (lipocalin 2)
- AREG (amphiregulin)
- IFI6 (interferon alpha inducible protein 6)
- NFAT5 (nuclear factor of activated T cells 5)
- C6orf132 (chromosome 6 open reading frame 132)
- CHST11 (carbohydrate sulfotransferase 11)
- DDX60L (DExD/H-box 60 like)
- DDX60 (DExD/H-box helicase 60)
- CATSPERB (catsper channel auxiliary subunit beta)
- LMO7 (LIM domain 7)
- TPT1 (tumor protein, translationally-controlled 1)
- TM4SF19 (transmembrane 4 L six family member 19)
- IFIT2 (interferon induced protein with tetratricopeptide repeats 2)
- RABGAP1L (RAB GTPase activating protein 1 like)
- EIF2AK2 (eukaryotic translation initiation factor 2 alpha kinase 2)
- CTNNA1 (catenin alpha 1)
- HSP90AA1 (heat shock protein 90 alpha family class A member 1)
- TM4SF1 (transmembrane 4 L six family member 1)
- ARHGAP26 (Rho GTPase activating protein 26)
- MAML2 (mastermind like transcriptional coactivator 2)
- MUC20 (mucin 20, cell surface associated)
- PMP22 (peripheral myelin protein 22)
- POF1B (POF1B actin binding protein)
- OAS2 (2'-5'-oligoadenylate synthetase 2)
- IFIH1 (interferon induced with helicase C domain 1)
- EXT1 (exostosin glycosyltransferase 1)
- PLA2G2A (phospholipase A2 group IIA)
- PLSCR1 (phospholipid scramblase 1)
- IGFBP3 (insulin like growth factor binding protein 3)
- NABP1 (nucleic acid binding protein 1)
- MCL1 (MCL1 apoptosis regulator, BCL2 family member)
- ACTG1 (actin gamma 1)
- LPP (LIM domain containing preferred translocation partner in lipoma)
- SAMD9 (sterile alpha motif domain containing 9)
- ETV6 (ETS variant transcription factor 6)
- UBAP2 (ubiquitin associated protein 2)
- TMSB10 (thymosin beta 10)
- ZC3HAV1 (zinc finger CCCH-type containing, antiviral 1)
- IFI27 (interferon alpha inducible protein 27)
- NCEH1 (neutral cholesterol ester hydrolase 1)
- TNFSF10 (TNF superfamily member 10)
- PERP (p53 apoptosis effector related to PMP22)
- TNS4 (tensin 4)
- FBXO39 (F-box protein 39)
- LAMA4 (laminin subunit alpha 4)
- PRKCA (protein kinase C alpha)
- RAB7A (RAB7A, member RAS oncogene family)
- NCOA7 (nuclear receptor coactivator 7)
- INPP4B (inositol polyphosphate-4-phosphatase type II B)
- PHF3 (PHD finger protein 3)
- CEMIP (cell migration inducing hyaluronidase 1)
- LAP3 (leucine aminopeptidase 3)
- IFIT1 (interferon induced protein with tetratricopeptide repeats 1)
- OAS3 (2'-5'-oligoadenylate synthetase 3)
- ITGA2 (integrin subunit alpha 2)
- FTL (ferritin light chain)
- PITPNC1 (phosphatidylinositol transfer protein cytoplasmic 1)
- PNPT1 (polyribonucleotide nucleotidyltransferase 1)
- AKAP13 (A-kinase anchoring protein 13)
- IFITM3 (interferon induced transmembrane protein 3)
- ANKRD10 (ankyrin repeat domain 10)
- CUX1 (cut like homeobox 1)
- SAMD9L (sterile alpha motif domain containing 9 like)
- IER3 (immediate early response 3)
- CSTPP1 (centriolar satellite-associated tubulin polyglutamylase complex regulator 1)
- PTMA (prothymosin alpha)
- POU2F2 (POU class 2 homeobox 2)
- DNAJC15 (DnaJ heat shock protein family (Hsp40) member C15)
- YWHAB (tyrosine 3-monooxygenase/tryptophan 5-monooxygenase activation protein beta)
- ZNFX1 (zinc finger NFX1-type containing 1)
- BCL2L1 (BCL2 like 1)
- USP53 (ubiquitin specific peptidase 53)
- MCTP1 (multiple C2 and transmembrane domain containing 1)
- EPB41L1 (erythrocyte membrane protein band 4.1 like 1)
- MSI2 (musashi RNA binding protein 2)
- OASL (2'-5'-oligoadenylate synthetase like)
